# Supplemental, PMC6303340 (Tablesupplemental)

Organism: Homo sapiens
Source: Enrichr library Table Mining of CRISPR Studies
Set type: hits from tables of published CRISPR screens

Genes (2073):
A1BG, AACS, AAGAB, AASS, ABCA2, ABCA5, ABCC3, ABCC4, ABCC6, ABCF2, ABCG1, ABHD3, ABI3, ACAA1, ACADVL, ACAP1, ACSF2, ACSL1, ACTN1, ACVRL1, ACY3, ADA, ADAM15, ADAM19, ADAM28,
ADAM8, ADAMTS2, ADAMTS5, ADAMTSL5, ADCY10P1, ADD2, ADGRA2, ADGRB1, ADGRE1, ADGRE4P, ADHFE1, ADIPOR1, ADM, ADRB1, AFDN, AFF2, AGAP3, AGPAT3, AGRN, AGTPBP1, AGTRAP, AHCYL2, AIG1, AK4, AKAP11,
AKR1A1, AKR1B1, AKT3, ALAD, ALDH1A1, ALDH2, ALDH4A1, ALOX15B, ALOX5AP, ALS2CL, AMER1, AMPD3, ANAPC1, ANAPC15, ANG, ANGEL1, ANKFY1, ANKLE1, ANKRD13A, ANKRD17, ANKRD22, ANKRD9, ANKS1A, ANPEP, ANXA6,
ANXA8, AOAH, AP1S2, AP2A1, AP5B1, APBB2, APBB3, APCDD1, APEX1, APLP2, APMAP, APOBEC3A, APOBEC3C, APOBEC3D, APOBR, APOL4, APP, AQP9, ARAP2, AREG, ARHGAP1, ARHGAP10, ARHGAP22, ARHGAP23, ARHGAP24,
ARHGAP25, ARHGAP26, ARHGAP27, ARHGAP29, ARHGAP30, ARHGAP31, ARHGEF10L, ARHGEF11, ARHGEF17, ARHGEF18, ARHGEF40, ARID3A, ARID5B, ARK2N, ARL4C, ARMC1, ARMC2, ARMH1, ARRB1, ARRDC4, ARSB, ARSD, ARSG, ASAP3, ASB2,
ASGR1, ASGR2, ASPH, ASPNAT, ATG101, ATN1, ATOH8, ATP10A, ATP13A1, ATP13A3, ATP1B1, ATP2A3, ATP5ME, ATP5MJ, ATP6AP2, ATP6V0A1, ATP6V0E2, ATP6V1B2, ATP6V1F, ATP8B2, ATP8B4, AXL, AZU1, B3GNT5, B3GNT8,
B4GALT5, BACE1, BAG6, BAHCC1, BAHD1, BANK1, BASP1, BATF, BATF3, BCAT1, BCKDK, BCL2, BCL2L2, BCL6, BCLAF3, BDH2, BEGAIN, BICRAL, BIN1, BIN2, BIRC3, BLMH, BLTP3B, BLVRB, BMAL2,
BPI, BST1, BTBD9, BTF3, BTG3, BTK, BZW1, C10orf105, C11orf96, C16orf54, C17orf107, C1orf162, C1orf174, C1QA, C1QB, C20orf96, C2CD3, C3orf62, C5AR2, C8orf58, C9orf78, CABP4, CACNA1D, CACNA2D3, CACNA2D4,
CACNB3, CACYBP, CALHM2, CAMK1, CAMK1D, CAMK2D, CAMK2G, CAMSAP2, CANX, CAPG, CAPN1, CAPN15, CAPN5, CARD19, CASP2, CASP3, CASP5, CASP7, CASS4, CASTOR1, CATSPER1, CATSPERG, CAVIN1, CAVIN3, CBFA2T2,
CBL, CBLB, CBX2, CBX6, CBX7, CCDC106, CCDC149, CCDC159, CCDC47, CCDC71L, CCDC88C, CCL2, CCL24, CCM2, CCND2, CCNE1, CCNG2, CCNH, CCNY, CCNYL1, CCR2, CCSAP, CD14, CD163, CD1A,
CD1B, CD1C, CD1D, CD209, CD247, CD300E, CD300LB, CD300LF, CD33, CD36, CD47, CD58, CD59, CD63, CD74, CD79B, CD82, CD84, CD9, CD93, CD99, CDA, CDC23, CDC37, CDC42EP1,
CDC42EP4, CDCA4, CDH23, CDIP1, CDK18, CDK2, CDK20, CDK2AP1, CDK2AP2, CDK5RAP2, CDK6, CDKN1A, CDKN1C, CDKN2AIP, CDS1, CDS2, CDYL2, CEACAM1, CEBPB, CEBPD, CELF2, CELSR2, CENPE, CENPU, CEP120,
CEP164, CEP170, CEP250, CEP78, CERT1, CES1, CES1P1, CES1P2, CES2, CES3, CFAP144P1, CFAP45, CFAP46, CFAP57, CHD5, CHD9, CHRNA7, CHST10, CHST15, CHST2, CHST7, CIDEB, CIMAP1B, CIPC, CIROZ,
CIRSR, CISH, CITED4, CKAP4, CKAP5, CKB, CKS1B, CLEC10A, CLEC11A, CLEC3B, CLEC4A, CLEC4D, CLEC4E, CLEC4F, CLEC5A, CLEC6A, CLEC7A, CLIC1, CLIP2, CLIP4, CLMB, CLMN, CLN3, CLSTN3, CLTCL1,
CMIP, CMTM1, CMTM8, CMTR2, CNNM3, CNPY4, CNTROB, COL6A1, COL8A2, COLEC12, COMT, COQ8A, CORO1C, COTL1, COXFA4L3, CPAMD8, CPAP, CPD, CPM, CPNE2, CPVL, CR1, CREB5, CREBL2, CREBZF,
CREG1, CRIM1, CRISPLD2, CRLS1, CRTAP, CRTC3, CSF1, CSF1R, CSF2RA, CSF3R, CSGALNACT1, CSK, CSMD1, CSNK1A1, CSNK1E, CSNK2A1, CSNK2A3, CSRNP1, CSTA, CTC1, CTCF, CTIF, CTNNAL1, CTNNBIP1, CTSA,
CTSC, CTSD, CTSH, CTSK, CUEDC2, CUX1, CWC25, CX3CR1, CXCL1, CXCL16, CXCL3, CXXC5, CYB561, CYB561D1, CYB5R1, CYFIP1, CYFIP2, CYP1B1, CYP27A1, CYP2S1, CYP2U1, CYP4F22, CYSLTR2, DAB2IP, DAD1,
DAGLB, DAPK1, DAPK2, DBN1, DCAF17, DCTN4, DCUN1D3, DDAH2, DDIT4, DDR1, DDX1, DDX12P, DDX6, DEF8, DEK, DENND4A, DGAT2, DGKA, DGKD, DGKE, DGKZ, DHCR7, DHRS3, DHRS7, DICER1,
DIDO1, DIP2A, DLG4, DLG5, DLGAP3, DLL1, DMPK, DMWD, DNAAF11, DNAAF9, DNAJB11, DNAJB12, DNAJB5, DNAJC10, DNM1, DNMT3A, DOCK1, DOCK4, DOCK5, DOK7, DPYD, DPYSL2, DRAM1, DRAP1, DRC10,
DRD4, DSC2, DSE, DSTN, DTX4, DUS2, DUSP23, DUSP3, DYNLT1, DYRK1B, DYRK2, DYSF, DZANK1, DZIP3, E2F1, E2F6, EAF1, EBI3, ECE1, ECE2, EEPD1, EHBP1L1, EHD3, EHMT2, EIF2S3,
EIF3G, EIF3M, EIF4E3, EIF4G3, ELANE, ELF3, ELK3, ELL2, ELMO2, EMB, EMBP1, EMC10, EMILIN2, EML2-AS1, EML4, EMP1, ENC1, ENDOD1, ENG, ENSA, ENTPD1, ENTPD6, EOLA1-DT, EPHB2, EPHB6,
EPHX1, EPHX3, EPS8, ERCC8, ERP29, ESD, ETHE1, ETS1, EVA1B, EVC, EVI2A, EVL, F11R, F13A1, FAAH, FABP5, FADS1, FADS3, FAH, FAM110A, FAM114A1, FAM117A, FAM117B, FAM131B, FAM167A,
FAM193B, FAM20A, FAM20B, FAM20C, FAM222A, FAM32A, FAM53B, FAM86FP, FANCA, FARP2, FBLN1, FBN2, FBRSL1, FBXL20, FBXL5, FBXO31, FBXO38, FBXO41, FBXO42, FCER1A, FCGR1A, FCGR1BP, FCGR1CP, FCGR3A, FCGR3B,
FCGRT, FCN1, FCRL1, FERMT3, FES, FGD3, FGF11, FGFR1, FGFRL1, FHL3, FHOD1, FIBCD1, FIRRE, FKBP1B, FKBP9, FLNA, FLOT1, FLT3, FLT3LG, FMN1, FMNL2, FMNL3, FMO5, FN1, FNDC3B,
FOLR2, FOLR3, FOSL1, FOXO1, FOXP4, FPR1, FPR2, FRMD4B, FSCN1, FUOM, FURIN, FUT7, FUZ, FXYD6, FZD1, FZD2, GAB1, GABARAP, GABARAPL1, GABBR1, GADD45G, GALNT10, GAPDH, GAS2L1, GAS6,
GBA1, GBE1, GCA, GDPD5, GFI1B, GFOD1, GGT1, GGT7, GGTA1P, GH1, GLE1, GLIPR2, GLRX, GLT1D1, GM2A, GMIP, GNA11, GNA15, GNG2, GNG7, GNGT2, GOLM1, GPA33, GPAT3, GPATCH11,
GPC4, GPCPD1, GPD2, GPI, GPNMB, GPR137B, GPR141, GPR153, GPR155, GPR160, GPR162, GPR174, GPR183, GPR20, GPR27, GPR84, GPRC5B, GPSM1, GPT, GPT2, GPX1, GPX3, GPX7, GRAMD4, GRAP,
GRK3, GRN, GRPEL2, GSE1, GSN, GSPT1, GSTA4, GSTM4, GTF3C4, GUCY1A1, GUCY1B1, GXYLT1, GYS1, GZF1, H2AC25, H2AZ1, H3-3B, HAAO, HADHB, HAPLN3, HAS1, HAUS3, HAUS4, HAUS8, HAVCR2,
HBEGF, HCFC1R1, HCN2, HCST, HDAC1, HDAC6, HDAC7, HDDC2, HDHD3, HDHD5, HEATR5B, HEBP1, HEBP2, HECTD3, HEG1, HERC2P7, HERC3, HES4, HEXB, HEXIM1, HGF, HGS, HIF1AN, HJURP, HK2,
HLCS, HLX, HMGA1, HNMT, HNRNPLL, HOMER2, HOMER3, HOXA1, HPSE, HRAS, HS6ST1, HSBP1, HSBP1L1, HSD17B11, HSD17B13, HSD17B4, HSD17B7P2, HSD17B8, HSD3B7, HSF4, HSH2D, HSPA5, HSPA6, HSPA8, HSPH1,
HTRA1, HYCC1, ICA1, ICAM4, ICAM5, ICOSLG, ID1, ID2, ID3, IER2, IER5, IER5L, IFI27L2, IFI44, IFI6, IFIT2, IFIT3, IFITM1, IFITM10, IFITM2, IFITM3, IFNGR1, IFT122, IGF2BP3, IGF2R,
IGFBP6, IGFBP7, IGSF6, IKBKE, IL10, IL12RB1, IL13RA1, IL17RA, IL18, IL1R1, IL1R2, IL1RN, IL21R, IL27, IL27RA, IL31RA, IL4R, IL6R, IL6ST, ILRUN, IMPA2, IMPDH1, INF2, INPP4A, INPP5D,
INPP5F, INPPL1, INSIG1, INSR, IPCEF1, IQCK, IQGAP3, IRAG1, IRAG2, IRAK2, IRF2, IRF2BP2, IRF7, IRF8, ISG20, ISL2, ISOC2, ITGA4, ITGA5, ITGA7, ITGAL, ITGAM, ITGAX, ITGB7, ITLN1,
ITM2C, ITPKB, ITPR3, IVD, IVNS1ABP, IZUMO4, JADE2, JAG1, JAML, JARID2, JDP2, JMJD6, JPT1, KANK1, KAT8, KCNC3, KCND1, KCNJ15, KCNK13, KCNMA1, KCNN3, KCNQ1, KCNQ1OT1, KCTD13, KCTD15,
KCTD20, KCTD3, KCTD9, KDELR1, KDELR2, KDM1B, KDM5B, KEL, KIAA0040, KIAA1958, KIF13A, KIF21B, KIF22, KIF3A, KIF3C, KIF5C, KIFAP3, KIFC3, KLF10, KLF11, KLF12, KLF2, KNDC1, KRCC1, KRT5,
L1TD1, L3MBTL1, L3MBTL3, LAMB2, LAMB3, LAMC1, LAMP2, LAMP5, LANCL1, LAT2, LATS2, LBR, LDB1, LDHA, LDHB, LEPROTL1, LETM1, LFNG, LGALS12, LGALS2, LGALS3, LGALS3BP, LGALS8, LGALS9, LGMN,
LHFPL2, LIG1, LILRA1, LILRB2, LILRB4, LIMD1, LIMK2, LIN7A, LIN9, LINC00937, LINC00963, LINC01002, LINC01089, LINC01094, LINC01127, LINC01215, LINC01220, LINC02908, LIX1L, LKAAEAR1, LLGL1, LMNA, LMNB1, LMTK1, LMTK2,
LNPEP, LONRF3, LOXHD1, LPAR1, LPAR2, LPGAT1, LRG1, LRMDA, LRP1, LRRC25, LRRC4, LRRC75A, LRRC75B, LRRC8C, LST1, LTA, LTB, LTB4R, LTBP3, LTBR, LUCAT1, LY6E, LY6G6C, LY86, LYN,
LYNX1, LYPD2, LYRM9, LYST, LYZ, LZTS2, M1AP, MAF, MAFF, MAFG, MAGED2, MALT1, MAP2K6, MAP3K13, MAP3K21, MAP3K6, MAP4, MAP4K2, MAPK1, MAPK13, MAPKAPK3, MARF1, MBD2, MBLAC2, MBNL1,
MBOAT2, MBOAT7, MCFD2, MCL1, MCM5, MCM7, MCUR1, MDK, ME1, MEG3, MEGF6, METTL22, METTL9, MEX3B, MFHAS1, MFSD1, MGAM, MGAT4A, MGLL, MGST1, MGST2, MICAL1, MICAL2, MICALL1, MICALL2,
MIF4GD, MILR1, MINDY3, MINK1, MINPP1, MIOS, MIR142, MIR647, MIR7152, MITF, MKNK1, MLC1, MLF2, MLKL, MLXIP, MLXIPL, MMP14, MMP19, MMP25, MMP9, MMRN2, MN1, MNDA, MORF4L2, MOV10,
MPO, MPP3, MPP7, MPST, MPZL2, MRAS, MRC1, MRI1, MRNIP, MRPS15, MRPS18A, MRPS31P5, MRPS35, MS4A4A, MS4A6A, MS4A7, MSC, MSLN, MSMO1, MSR1, MSRB1, MT1F, MTA2, MTCH1, MTF1,
MTSS1, MTURN, MTX1, MUC13, MVB12B, MXD3, MXD4, MYCL, MYL6B, MYLIP, MYO15B, MYO18A, MYO1D, MYO1G, MYO7A, MYO7B, MYOF, N4BP1, NAA25, NAA50, NAALAD2, NAB2, NAIP, NAP1L1, NBDY,
NBEAL2, NBPF1, NCAPD3, NCF1, NCF1B, NCF1C, NCF2, NCF4, NCKAP1L, NCOA2, NCOA3, NCS1, NCSTN, NDEL1, NDRG1, NDRG2, NDUFAF2, NDUFB1, NDUFB9, NECAB3, NECAP2, NECTIN1, NECTIN2, NECTIN4, NEDD4,
NEDD4L, NEDD8, NETO2, NEURL1, NF2, NFAM1, NFATC1, NFATC3, NFE2, NFE2L1, NFE2L3, NFIL3, NFIX, NFKBIL1, NFKBIZ, NFYA, NHERF2, NHS, NHSL3, NIBAN1, NIBAN2, NIPAL4, NISCH, NKG7, NKIRAS2,
NLRP12, NLRP3, NLRP6, NMD3, NME8, NPDC1, NQO2, NR1D1, NR1H3, NR2C2, NR3C1, NREP, NRG1, NRGN, NRIP3, NRM, NRP1, NRP2, NRROS, NRXN2, NSMCE2, NSMCE3, NSMF, NSUN5P2, NT5C,
NT5DC2, NTAN1, NTSR1, NUCB2, NUDT15, NUMBL, NUP58, OAS1, OAS2, ODF2, OGDH, OGFRL1, OPLAH, OPTN, ORAI1, ORAI2, OS9, OSBPL1A, OSBPL5, OSBPL7, OSBPL9, OSCAR, OSM, OSTC, OTULINL,
OXER1, P2RX1, P2RY1, P2RY10, P2RY13, P3H3, P4HB, PABPC4, PADI2, PADI4, PAFAH1B3, PAG1, PALD1, PANX2, PAPSS2, PAQR6, PARD6A, PARP1, PARP12, PARP15, PARP2, PARP8, PATL2, PCBP1, PCBP2,
PCCA, PCGF5, PCNX2, PCSK5, PCTP, PDE2A, PDE4B, PDE4D, PDE8B, PDGFRB, PDIA4, PDIA5, PDLIM5, PDLIM7, PDP1, PDPK1, PDSS2, PDZD4, PEA15, PECAM1, PELATON, PER2, PER3, PFDN2, PFKFB2,
PFKFB3, PFKL, PFKP, PGBD5, PGD, PGGHG, PGLYRP2, PGM1, PGS1, PHC1, PHETA1, PHF19, PHF20L1, PHLDB3, PHLPP2, PHOSPHO1, PHTF2, PI4K2A, PICALM, PID1, PIEZO1, PIK3CG, PIK3IP1, PIM2, PIP4P2,
PITPNA, PITPNM1, PITPNM2, PKD2, PKM, PKN1, PLA2G4A, PLA2G7, PLAC8, PLAGL1, PLAU, PLAUR, PLBD1, PLCB1, PLCB3, PLCD1, PLCD3, PLCG2, PLCL1, PLCXD1, PLD1, PLD3, PLD4, PLEKHA2, PLEKHG2,
PLEKHG3, PLEKHH3, PLEKHM1, PLEKHN1, PLIN3, PLIN4, PLIN5, PLK4, PLOD1, PLP2, PLPPR2, PLSCR1, PLVAP, PLXNA1, PLXNB1, PLXNB2, PLXND1, PMP22, PNMA3, PNPLA6, POLR1B, POLR2A, POLR2L, POLR3D, POMGNT1,
PON2, POP7, POU2F2, POU6F1, PPA1, PPARD, PPARGC1B, PPDPF, PPIB, PPIF, PPM1F, PPM1L, PPM1N, PPP1CA, PPP1R17, PPP1R18, PPP1R3B, PPP6R2, PPT1, PRADC1, PRC1, PRCP, PRIM1, PRKAB2, PRKACB,
PRKAG1, PRKAG2, PRKCH, PRKD3, PRLR, PRNP, PROC, PROK2, PRORSD1P, PRPS2, PRR11, PRR5, PRR5L, PRRC1, PRRG4, PRRT4, PRXL2A, PSD3, PSMA1, PSMA6, PSMB3, PSMD12, PSMD6, PSRC1, PSTPIP1,
PTGDR2, PTGER4, PTGES, PTGES3, PTGFRN, PTGIR, PTK2, PTMS, PTOV1, PTP4A3, PTPN12, PTPN13, PTPN18, PTPN22, PTPN6, PTPN7, PTPRCAP, PTPRE, PTPRJ, PTPRN2, PTRHD1, PTTG1, PTX3, PVT1, PXK,
PXMP4, PXN, PXYLP1, PYGL, QPCT, QPRT, QSOX1, QTGAL, R3HDM4, RAB11A, RAB11FIP4, RAB13, RAB20, RAB27A, RAB29, RAB34, RAB37, RAB3D, RAB3IP, RAB40C, RAB44, RAB5IF, RABEP1, RABGAP1L, RABGEF1,
RABGGTA, RAC1, RAD17, RAD18, RAD54L2, RALB, RALGDS, RALGPS1, RANBP17, RAP1B, RAP1GAP2, RAP2B, RAPGEF1, RAPGEF6, RAPH1, RARG, RASA1, RASA3, RASA4B, RASA4CP, RASAL3, RASD2, RASGRP2, RBBP8, RBM43,
RBM47, RBMS2, RBP7, RCAN3, RCBTB2, RCN1, RDH5, RDX, REEP3, REEP4, RELL1, RELL2, REPS1, REREP3, RETN, RFLNB, RFTN1, RFWD3, RFX2, RFXAP, RGMA, RGS12, RHOBTB3, RHOC, RHOF,
RHOU, RHPN1, RILP, RILPL2, RIMKLB, RIN1, RIN2, RINL, RIPK3, RIPOR2, RITA1, RMC1, RMP64, RNASE2, RNASE4, RNASE6, RNASET2, RNF122, RNF126, RNF130, RNF152, RNF185, RNF187, RNF19B, RNF207,
RNF215, RNF217, RNF24, RNF34, RNF4, RNF41, RPA1, RPGR, RPIA, RPL37, RPLP1, RPN1, RPS13, RPS19, RPS24, RPS6KA1, RPS6KA2, RPS6KA4, RPUSD2, RRAS, RRBP1, RSRC1, RSRP1, RTF2, RTL5,
RTN2, RTN4RL2, RUBCNL, RUFY4, RUNX1, RUNX3, RYR1, S100A10, S100A12, S100A6, S100A8, S100A9, S100P, S1PR2, S1PR3, SACK1G, SAMD1, SAMD4A, SARM1, SAT2, SAXO6, SCAF4, SCARB1, SCARF1, SCARF2,
SCART1, SCGB3A1, SCN4B, SCPEP1, SCRN1, SCYL1, SDC2, SDC4, SDF4, SDK2, SDR39U1, SDS, SDSL, SEC14L1, SEC16B, SEC22B, SEC62, SEMA3A, SEMA3F, SEMA4A, SEMA4B, SEMA4C, SEMA6B, SEMA6C, SERBP1,
SERINC2, SERINC5, SERPINB1, SERPINB10, SERPINB6, SERPINE1, SERPINF1, SERPING1, SERPINH1, SERTAD1, SESN1, SESN3, SETBP1, SETD5, SEZ6L, SFI1, SFMBT2, SFTPD, SFXN3, SGCA, SGMS2, SGPL1, SGPP1, SGSH, SGSM2,
SH2D1B, SH2D3C, SH3BP1, SH3BP2, SH3BP4, SH3BP5, SH3GL1, SH3PXD2A, SH3PXD2B, SH3RF1, SHB, SHISA4, SHLD2, SHOC2, SHTN1, SIDT2, SIGLEC1, SIGLEC10, SIGLEC12, SIGLEC15, SIGLEC7, SIPA1L2, SIPA1L3, SIRPA, SIRPB1,
SKP2, SLAMF7, SLC12A4, SLC16A5, SLC16A6, SLC16A7, SLC17A5, SLC18B1, SLC19A1, SLC22A15, SLC22A16, SLC22A23, SLC22A4, SLC22A5, SLC25A22, SLC25A25, SLC25A29, SLC25A30, SLC25A33, SLC25A37, SLC25A42, SLC25A45, SLC26A11, SLC27A1, SLC29A1,
SLC29A3, SLC2A1, SLC2A14, SLC2A3, SLC2A5, SLC2A6, SLC2A9, SLC35D2, SLC35E1, SLC35E3, SLC36A4, SLC37A1, SLC38A12, SLC38A2, SLC38A7, SLC43A1, SLC43A2, SLC44A1, SLC44A2, SLC45A1, SLC46A3, SLC47A1, SLC48A1, SLC4A2, SLC4A8,
SLC5A10, SLC6A16, SLC6A8, SLCO3A1, SLCO4C1, SMAD1, SMAD2, SMAD6, SMC2, SMIM13, SMIM26, SMIM3, SMOX, SMPD3, SMPDL3A, SMTN, SMU1, SMYD2, SMYD4, SMYD5, SNAI1, SNAI3, SNAP23, SNAPC3, SNCA,
SNED1, SNF8, SNHG1, SNHG16, SNRNP25, SNTB1, SNX18, SNX20, SNX25, SNX33, SNX5, SNX9, SOCS2, SOCS6, SOD1, SORBS1, SORBS3, SORD, SP1, SP100, SPAG7, SPAG9, SPATS2, SPHK1, SPINT1,
SPINT2, SPMIP4, SPN, SPNS3, SPR, SPRED1, SPRED2, SPRY1, SPTBN5, SPTSSA, SQOR, SRA1, SRBD1, SRGAP2D, SRGAP3, SRGN, SSBP2, SSBP4, SSPOP, SSR1, ST14, ST3GAL1, ST3GAL5, ST3GAL6, ST6GAL1,
ST6GALNAC4, STAB1, STAC3, STAG3L1, STAG3L2, STARD10, STARD13, STARD5, STAT1, STEAP3, STEAP4, STIM1, STIM2, STIMATE, STING1, STK32B, STK32C, STMP1, STX1A, STX3, STX4, SUFU, SUN2, SUSD3, SV2A,
SVIL, SWAP70, SYAP1, SYK, SYNE2, SYNGAP1, SYNGR1, SYNJ2, SYT17, SYTL1, SYTL3, TADA3, TAF4, TAF6, TAGLN, TAGLN2, TALDO1, TANGO2, TBATA, TBC1D1, TBC1D10B, TBC1D10C, TBC1D14, TBC1D2, TBC1D23,
TBC1D2B, TBC1D8, TBCB, TBCD, TBKBP1, TBL1X, TCEAL1, TCEAL3, TCEAL4, TCF3, TCF7, TCF7L2, TCHP, TCIRG1, TCN2, TCTA, TCTN2, TDRD9, TECR, TEDC2, TEF, TELO2, TENT5A, TEP1, TESC,
TET3, TEX2, TFCP2L1, TFDP1, TFDP2, TFEC, TGFA, TGFB1, TGFBI, TGFBR1, TGIF1, TGIF2, THBD, THBS1, THBS3, THEM6, THOC5, THOC6, THOC7, THRA, THTPA, TIAM1, TIAM2, TIMM10B, TIMM13,
TINAGL1, TJP2, TLE3, TLR2, TLR7, TM6SF1, TM9SF3, TMC4, TMC6, TMC8, TMED10, TMEM102, TMEM106A, TMEM121B, TMEM131L, TMEM134, TMEM144, TMEM150B, TMEM158, TMEM167B, TMEM170B, TMEM184B, TMEM192, TMEM205, TMEM209,
TMEM220, TMEM255A, TMEM273, TMEM38A, TMEM43, TMEM51, TMEM63C, TMEM70, TMEM71, TMEM80, TMEM8B, TMEM91, TMOD3, TMPO, TMT1A, TMTC1, TMTC2, TMTC4, TMUB1, TNF, TNFAIP2, TNFRSF10A, TNFRSF10D, TNFRSF12A, TNFRSF1A,
TNFRSF25, TNFRSF8, TNFSF12, TNFSF13, TNFSF13B, TNFSF8, TNFSF9, TNS3, TOGARAM2, TOM1, TOP1MT, TOR1B, TP53, TP53I11, TP53I3, TP53INP1, TPBG, TPCN1, TPD52L2, TPGS1, TPM3, TPM4, TPRN, TPT1, TPTEP1,
TRAF3IP2, TRAIP, TRAK1, TRAM2, TRANK1, TREM1, TREML2, TREML3P, TRIB1, TRIM14, TRIM27, TRIM62, TRIM7, TRIM8, TRIP10, TRMT2B, TRMT6, TRPC2, TRPM2, TRPM4, TRPV4, TSEN15, TSEN54, TSHZ3, TSLIG3A,
TSPAN14, TSPAN2, TSPAN4, TSPO, TSPOAP1, TSTD1, TTC27, TTC7A, TTLL4, TUBB, TUBB6, TXN, TYK2, U2AF2, UAP1, UBALD2, UBASH3B, UBOX5, UBTD1, UCK2, UCKL1, UFC1, UGP2, UHMK1, UIMC1,
ULK2, UNC119, UNC13D, URB2, USP13, USP15, USP43, USPL1, UTP11, UTP25, UTRN, VAPB, VAT1, VAV1, VAV2, VCAN, VEGFA, VEGFB, VKORC1, VLDLR, VMA22, VMO1, VNN2, VNN3P, VPS29,
VPS37B, VPS53, VPS54, VPS9D1, VSIG10, VSIG4, VSIR, WARS1, WASF2, WDR11, WDR48, WDR49, WDR62, WDTC1, WFS1, WHRN, WIPI1, WLS, WNT11, WNT5A, WWP1, WWP2, XBP1, XKR8, XPNPEP2,
XPO1, XRCC3, XYLT1, YBX1, YBX3, YBX3P1, YPEL2, YPEL3, YTHDC2, YTHDF1, ZBED11, ZBTB11, ZBTB14, ZBTB4, ZBTB40, ZBTB43, ZBTB49, ZBTB7A, ZBTB7C, ZC3H11A, ZC3H12A, ZC3H12C, ZCCHC24, ZDHHC14, ZDHHC18,
ZDHHC2, ZFAND1, ZFAND5, ZFPM1, ZFTA, ZFYVE21, ZFYVE26, ZFYVE28, ZFYVE9, ZHX1, ZHX2, ZMAT3, ZMYND15, ZNF142, ZNF205, ZNF217, ZNF219, ZNF271P, ZNF277, ZNF296, ZNF3, ZNF331, ZNF335, ZNF33B, ZNF358,
ZNF367, ZNF385A, ZNF395, ZNF428, ZNF436, ZNF467, ZNF469, ZNF48, ZNF496, ZNF512, ZNF512B, ZNF532, ZNF562, ZNF592, ZNF629, ZNF664, ZNF668, ZNF678, ZNF697, ZNF703, ZNF706, ZNF76, ZP3

Study: PMC6303340
